# Changes Inhibition Ahd Molm-13 GSE151660 1

Organism: Homo sapiens
Source: Enrichr library RNAseq Automatic GEO Signatures Human
Set type: genes differentially expressed between conditions of a GEO RNA-seq study

Up-regulated or higher (250):
PRKCB, TYMP, MANF, SIRPB1, MYBPH, LSS, GAL, MYADM, CITED2, ELANE, TFRC, SDF2L1, TMT1B, FTH1, DRAM1, PIK3R5, CYBA, TEX2, STON1, MT2A, ABCA1, ACTB, ID1, LIN7A, DHCR7,
ADGRE4P, CST3, FADS2, KANK2, PRG2, ST3GAL2, RAB7B, CMTM6, P4HB, AP2S1, ASF1B, CTSB, VIT, CORO2A, SLC20A1, NCF1, TLR4, LDLR, MAPK14, HSD17B4, STARD4, SLC44A1, MT-CO2, H2AX, LAPTM5,
ARPC1B, LGR4, GDF11, IL4R, TUBB4B, AGPAT2, CHI3L1, IL1RAP, FCGRT, ACSL1, PKM, FADS1, ACSL3, WDR91, FGR, DMXL2, IGF2R, TIFAB, NOTCH1, ABCD1, SLC16A3, PRTN3, PTGER4, RRBP1, HDAC4,
SWAP70, CYP1B1, TMSB4X, TUBB6, LPCAT3, VIM, SLC45A3, LRPAP1, EBP, S100A6, MT-ND6, LGALS1, OAF, CFLAR, RBM47, ANKRD28, MCEMP1, SLC25A1, ZWINT, PGD, CTSL, FASN, PLEK, TFEC, SDCBP,
UBL5, LYZ, MGST1, PLAC8, BSG, CCNE2, B4GALT5, CD68, EGR1, TP53INP1, CPD, HIPK1, RARA, ADAMTSL4, SREBF1, C3, DBI, FTL, NPC2, TUBA1A, CTSA, TUBA4A, RHOBTB2, PDIA3, CD83,
CFL1, NIBAN2, APOC4-APOC2, STOX2, ANXA1, PSAP, SCUBE1, SORL1, RNF145, LPIN1, GLA, ASRGL1, MNDA, MT-ND5, C3AR1, SAT1, VAT1, SPON2, IDI1, CCNA1, LMNA, SLC45A4, PPARD, SQSTM1, PRKCA,
MT-ND4L, HSPA5, NOTCH2, SCD, IQGAP2, S100A4, ANLN, AHNAK, SLC12A6, ARSB, RNASE2, APLP2, RET, HYOU1, SLC39A7, P2RY2, TENT5A, ACACA, SURF4, FNDC3B, CLEC12A, PTPRJ, HOMER3, FLNA, LONRF1,
CD82, SORT1, NACC2, SERINC2, FKBP5, CYBB, GLO1, SLC23A2, TUBA1B, CD63, GRN, HSP90B1, PRRG4, HMGB3, MCL1, LFNG, ANXA5, ATP2A2, MT-ND4, CLPTM1, CFD, VCP, ALAS1, PIK3CB, MYLIP,
LRG1, CD151, SLCO4C1, PIK3C2A, PECAM1, TPM4, MLEC, PDIA4, SRGN, CALR, TMEM170B, MSRB1, GATA2, RHEX, SCARB1, SLC43A2, IRS2, AZU1, ALS2, FAM117A, CTSZ, CES1, FEN1, APOC1, HIP1,
SUCNR1, TNFAIP2, SLC38A12, MYO10, PDIA6, INHBA, PASK, CIMAP1B, DHCR24, CRELD2, FLVCR2, CTSD, ARF4, ACSM3, CMAHP, QSOX1, ILRUN, ATP6V0D1, STON1-GTF2A1L, RALB, INSIG1, CDKN1A, LMO7, TK1, MS4A3

Down-regulated or lower (250):
TMEM267, ZNF496, STC2, SUMF2, MCRIP1, ZCCHC7, TOMM70, THG1L, ZNF22, ASNS, EIF1, TOMM20, FYN, MRPS27, PRIM1, EPRS1, GARS1, KDM7A, EIF2A, LAT2, MICAL1, RAD23A, MEST, COL27A1, PTEN,
RBMX, CARS1, SARS1, RAD21, SHMT2, NAMPT, SMIM19, RSL24D1, BCAT1, CALCOCO2, INPP5D, UBA2, CBS, RPS6KA2, ZNF521, LETMD1, PKD1P5, CPNE1, GDI2, REEP3, SLC3A2, HAUS4, DEF6, YEATS4, TBC1D2B,
SLC6A9, CCDC85B, EIF2S2, TAF7, CBX5, SLC25A36, TATDN1, NIPSNAP3A, IARS1, PPP1R3G, APEX1, TSEN15, GPT2, YARS1, FAM216A, FMNL1, CCT4, MLST8, SLC7A5, PCBP2, IPO7, SPNS3, NREP, UTP6, POLR1D,
AIF1, CORO1A, EIF3D, BTK, DPH5, PRELID3B, KAT2A, MND1, PSAT1, SNX6, NOA1, TUBE1, KIF21B, NPM3, LARS1, SOX4, MTHFD2, NOG, ABHD14B, PEMT, CFAP97, APBB3, COX7A2L, IGF2BP2, TXNIP,
PRDM8, MRPL45, CSPG4, MRPL58, RCSD1, HSPA13, INHBE, PDE4A, R3HDM2, LRPPRC, INTS13, EIF3M, DDN, MYC, AGA, CAMLG, TRIB3, ARMC1, DDIT4, P4HTM, RBM3, ADSL, ARHGAP15, PTP4A3, SYTL1,
BCL11A, SEL1L3, METAP2, MTHFD1L, MRPS18B, INHBC, ADM2, MYO18A, ZNF277, RP11-1212A22.1, IPO5, HLA-E, PCK2, CDT1, P2RX7, ANP32B, TERT, CRBN, LRRC75A, BNIP3P41, MAN1B1, DARS1, PLEKHG4, FRG1, ASS1,
TARS1, VLDLR, CUX2, CYP4V2, PHGDH, VEGFA, RBCK1, COMT, ALDH1L2, ANKZF1, WARS1, SMIM20, PMPCB, NMD3, NFATC2, TTC17, EIF2S3, GRAMD1A, CEP57, EXOSC8, PCCB, PLD4, SKIDA1, SESN2, BCL2,
ZNF33B, PKD1, PDCD2, ABRAXAS1, ZBED3, PHYKPL, DBN1, RPP40, TMEM268, CD48, EIF4EBP1, ATF4, CEP20, PABPC1L, FOXN3, PSMG2, PKD1P1, AKR1B1, PSPH, NPM1, RUBCNL, LIAS, PYCR1, ATXN7L3B, CT45A3,
PAN3, SINHCAF, MRPL15, D2HGDH, DNAJC1, SNHG32, MZT1, ZNF783, FAF1, SHANK1, PPM1E, XRN2, RSL1D1, DHX40, DRG1, LACTB2, CCNB1IP1, CTH, DDX50, OGT, RXFP1, LRRC8D, PDZD7, XPOT, SYF2,
CA2, ORM1, MARS1, CSTA, ZFAND1, DALRD3, EIF4A1, CSPG4P13, HAX1, NUP88, PKD1P6, NOB1, COXFA4L2, CACNA2D4, PHB2, MEF2C, CCNG1, TIMM9, OLA1, CMSS1, COPS2, MRPL1, MRPS23, PDK1, CHAC1

Study: GSE151660
